Organism: Homo sapiens
Source: Harmonizome dataset CMAP Signatures of Differentially Expressed Genes for Small Molecules
Set type: small molecule perturbation
Association: gene-small molecule associations by differential expression of gene following small molecule perturbation
Measurement: gene expression by microarray

Increased expression (97):
TRAT1, BTBD8, EPB41L4A, TPMT, RBFOX1, WNT7A, ABLIM1, MPZL2, GPD1, SEZ6L2, ALDOB, MBL1P, MAB21L2, RAP1GAP, PRB3, PRELP, COL7A1, PTMS, CACNA2D1, SUPT20H, KCNH6, CASS4, DOCK9, PLSCR2, MBD2,
ACSBG1, TNK1, MDFI, KCTD17, AZGP1, TAP2, HIC1, GRM4, C1R, CRH, EGOT, CXCR6, GRIN2C, ARHGEF10, LAMA4, FBLN1, MMP16, AGXT, S100A5, BIRC7, REC8, RARG, NRAP, AMH, SEMA4C,
HOXC4, ANO2, ZBTB38, FLJ11292, MNMIP1, PACRG, FOXE1, ABCB6, STAB2, CD3D, ACVRL1, SRPK3, MYO15B, PIK3C2G, KNG1, FBXO21, FGFR2, HAB1, SLCO1B1, GJA8, PAX3, DPP4, ATP2B2, PADI4, FAM149B1,
SNTB2, PADI1, MPP2, PRM2, STMN4, PRO2964, C8A, ZFTRAF1, VCAM1, LAMB2, PPP1R2C, NPR3, POU6F2, MSRB2, KCNB2, CD6, CEMP1, PDGFRL, MOB3B, TK2, STMN2, RASSF8

Decreased expression (98):
- ABHD17B (abhydrolase domain containing 17B, depalmitoylase)
- ACTR8 (actin related protein 8)
- ADAMTS1 (ADAM metallopeptidase with thrombospondin type 1 motif 1)
- AGPAT3 (1-acylglycerol-3-phosphate O-acyltransferase 3)
- APOLD1 (apolipoprotein L domain containing 1)
- ARB2A (ARB2 cotranscriptional regulator A)
- ARHGAP11A (Rho GTPase activating protein 11A)
- ARMC7 (armadillo repeat containing 7)
- ARPC1A (actin related protein 2/3 complex subunit 1A)
- AXIN1 (axin 1)
- B4GALT2 (beta-1,4-galactosyltransferase 2)
- BAG2 (BAG cochaperone 2)
- BMI1 (BMI1 proto-oncogene, polycomb ring finger)
- BPNT2 (3'(2'), 5'-bisphosphate nucleotidase 2)
- C2CD2 (C2 calcium dependent domain containing 2)
- C8orf44 (chromosome 8 putative open reading frame 44)
- CACNA2D3 (calcium voltage-gated channel auxiliary subunit alpha2delta 3)
- CBL (Cbl proto-oncogene)
- CCDC6 (coiled-coil domain containing 6)
- CEP70 (centrosomal protein 70)
- CSNK1G3 (casein kinase 1 gamma 3)
- DDHD2 (DDHD domain containing 2)
- DDX31 (DEAD-box helicase 31)
- DDX60 (DExD/H-box helicase 60)
- DIP2A (DIP2 acetate--CoA ligase A)
- DNAJC7 (DnaJ heat shock protein family (Hsp40) member C7)
- DOLK (dolichol kinase)
- DTX4 (deltex E3 ubiquitin ligase 4)
- EIF2B3 (eukaryotic translation initiation factor 2B subunit gamma)
- ERMAP (erythroblast membrane associated protein (Scianna blood group))
- F8 (coagulation factor VIII)
- FASTKD5 (FASTK mitochondrial RNA regulator 5)
- GABPA (GA binding protein transcription factor subunit alpha)
- GIT1 (GIT ArfGAP 1)
- GMEB1 (glucocorticoid modulatory element binding protein 1)
- GNL2 (G protein nucleolar 2)
- GPATCH3 (G-patch domain containing 3)
- GSTCD (glutathione S-transferase C-terminal domain containing)
- GTF2I (general transcription factor IIi)
- GTF2IRD1 (GTF2I repeat domain containing 1)
- H2BC6 (H2B clustered histone 6)
- HSPA1L (heat shock protein family A (Hsp70) member 1 like)
- HYAL3 (hyaluronidase 3)
- IKZF5 (IKAROS family zinc finger 5)
- ITPRID2 (ITPR interacting domain containing 2)
- KCNA3 (potassium voltage-gated channel subfamily A member 3)
- KIN (Kin17 DNA and RNA binding protein)
- KPNA4 (karyopherin subunit alpha 4)
- LINC00339 (long independently transcribed non-coding RNA 339)
- MCRS1 (microspherule protein 1)
- MECR (mitochondrial trans-2-enoyl-CoA reductase)
- MEST (mesoderm specific transcript)
- METTL2B (methyltransferase 2B, tRNA N3-cytidine)
- MRM1 (mitochondrial rRNA methyltransferase 1)
- MYL5 (myosin light chain 5)
- NARS2 (asparaginyl-tRNA synthetase 2, mitochondrial)
- NEAT1 (nuclear paraspeckle assembly transcript 1)
- NHERF1 (NHERF family PDZ scaffold protein 1)
- NOD1 (nucleotide binding oligomerization domain containing 1)
- OPA3 (outer mitochondrial membrane lipid metabolism regulator OPA3)
- PAQR3 (progestin and adipoQ receptor family member 3)
- PDZD7 (PDZ domain containing 7)
- PFKM (phosphofructokinase, muscle)
- PIR (pirin)
- PMCH (pro-melanin concentrating hormone)
- POLM (DNA polymerase mu)
- PRKAR2B (protein kinase cAMP-dependent type II regulatory subunit beta)
- PRKRA (protein activator of interferon induced protein kinase EIF2AK2)
- PRR4 (proline rich 4)
- PRRG4 (proline rich and Gla domain 4)
- PSAT1 (phosphoserine aminotransferase 1)
- QTRT1 (queuine tRNA-ribosyltransferase catalytic subunit 1)
- RCC1L (RCC1 like)
- SCYL2 (SCY1 like pseudokinase 2)
- SERINC5 (serine incorporator 5)
- SERPINB10 (serpin family B member 10)
- SHPK (sedoheptulokinase)
- SLC17A5 (solute carrier family 17 member 5)
- SLC8B1 (solute carrier family 8 member B1)
- SLC9A8 (solute carrier family 9 member A8)
- SMG1 (SMG1 nonsense mediated mRNA decay associated PI3K related kinase)
- SNX16 (sorting nexin 16)
- SPRY1 (sprouty RTK signaling antagonist 1)
- TBC1D17 (TBC1 domain family member 17)
- THRAP3 (thyroid hormone receptor associated protein 3)
- TIMM50 (translocase of inner mitochondrial membrane 50)
- TM9SF4 (transmembrane 9 superfamily member 4)
- TMEM115 (transmembrane protein 115)
- TRPC4AP (transient receptor potential cation channel subfamily C member 4 associated protein)
- TRPV2 (transient receptor potential cation channel subfamily V member 2)
- UBL4A (ubiquitin like 4A)
- XPC (XPC complex subunit, DNA damage recognition and repair factor)
- ZFYVE21 (zinc finger FYVE-type containing 21)
- ZNF232 (zinc finger protein 232)
- ZNF350 (zinc finger protein 350)
- ZNF37BP (zinc finger protein 37B, pseudogene)
- ZNF574 (zinc finger protein 574)
- ZNHIT2 (zinc finger HIT-type containing 2)

Gene set: metoprolol-2543
